Gene list: Waldenstrom Macroglobulinemia UMLS CUI-C0024419 human GSE6691 sample 784
Species: Homo sapiens
Database: Enrichr library Disease Perturbations from GEO
Study: GSE6691
Set type: genes differentially expressed in disease samples or models against controls
Resource: http://www.ncbi.nlm.nih.gov/geo/

Up-regulated or higher (293):
ADI1, ADORA2A, ADRB2, AEBP1, AIM2, ALAS2, ALDOA, ANG, ANKRD36B, ANXA11, ANXA3, AREG, ARG1, ARL4C, ARL6IP4, ARMCX2, ATP1B1, ATP5MC1, ATP5ME, ATP6V0B, ATP6V1F, ATP8B1, ATRAID, AZU1, BATF,
BBC3, BBX, BCL2, BCL2A1, BEX3, BHLHE41, BMI1, BMPR2, BORCS8, BPGM, BPI, BRD2, BST2, BTG2, BTN3A2, C19orf53, CAMK2N1, CAMP, CARMIL1, CBLB, CCR2, CD1C, CD1D, CD24, CD2AP,
CD52, CD69, CD79B, CD83, CD9, CDK14, CDKN1A, CEACAM8, CFAP20, CHMP2A, CHMP7, CHST15, CIAO2B, CKAP4, CKLF, CKS2, CLC, CLUH, COL9A3, COX6A1, COX6B1, COX8A, CPTP, CREB3L2, CRISP3,
CRYZ, CSGALNACT1, CSNK1E, CSTA, CTSG, CYB5R3, CYBA, CYFIP1, DAAM1, DAD1, DCTN6, DCUN1D1, DDAH1, DDX3Y, DEFA3, DEFA4, DENND10, DERL1, DNAJB1, DPM3, DSPP, DUSP1, DUSP2, DUSP22, DUSP5,
DVL1, DYNLL1, EDF1, EHD3, ELANE, EMD, ENOSF1, ENPP2, EVI2A, FBXL15, FBXW12, FCGR2B, FGL2, FOS, FOSB, FOXO3, FTL, G0S2, GABARAPL1, GABARAPL3, GADD45A, GADD45B, GNPDA1, GOLPH3, GP1BB,
GPER1, GPR183, GPRASP1, GPX4, GPX7, GSDME, GSTP1, GTF2H3, GTPBP8, GYG1, H1-2, H2AC19, H2AC6, H2BC12, H2BC12L, H2BC5, H4C3, HBD, HCK, HCP5, HDAC7, HDAC9, HERPUD1, HIVEP1, HSPA1A,
HSPA1B, IER5, IGHA2, IL10RA, IL17RB, IL6, ING3, INSIG2, IQGAP2, ITM2C, JADE3, JMJD1C, JUN, JUNB, KCNH2, KDM5D, KEAP1, KLHL21, LAX1, LCN2, LIMS1, LOC100505650, LOC100506935, LOC100507328, LRPAP1,
LTF, LXN, LYZ, MARCKS, MCM5, MFHAS1, MIR22HG, MMP9, MPO, MS4A3, MZT2A, MZT2B, NDUFA13, NDUFA3, NDUFC1, NEAT1, NEK7, NME3, NR1D2, NR4A2, NT5C2, NUCB2, OLFM4, OSBPL3, PAF1,
PDE4B, PELI1, PIM1, PLA2G15, PLXNA1, PMAIP1, POLR2J, PPIB, PRDX4, PRG2, PSMB9, PTPRCAP, PTPRE, PTPRG, RASGRP1, RBM38, RESF1, REV1, RFXANK, RGCC, RGS1, RGS2, RNASE2, RNASE3, RNF11,
RPL36AL, RPLP0P6, RPS27L, RPS4Y1, RSRC1, RUBCN, S100A12, S100A8, S100A9, S100P, SEC61B, SEC62, SERPINF1, SERTAD2, SIDT1, SIK1, SLA, SLC25A6, SLC2A3, SLC7A5, SPATA2L, SPIB, SRGN, SSNA1, ST3GAL5,
STEAP1, STEAP1B, SYNE2, TCF4, TENT5C, TESC, TGIF1, TJP2, TM7SF2, TMED1, TMEM212, TMEM243, TNFRSF13B, TNFRSF21, TNS3, TOMM6, TRA2B, TRAM2, TRIB1, TRMT112, TSPO, TUBA4A, UBAP2, UBC, UBL5,
UQCR11, USP6NL, VOPP1, VPS26A, VPS28, XBP1, XRCC2, YPEL5, YWHAE, ZBTB20, ZBTB32, ZBTB38, ZMYM2, ZNF160, ZNF768, ZNF804A, ZNF83, ZNF91

Down-regulated or lower (307):
ABCB4 ABI1 ABLIM1 ACAT1 ADAM28 ADARB1 ADK ADPGK ADSS2 AGL AIDA AKR1B1 ALG6 ANXA2 ANXA4 APLP2 APOBEC3B APPL1 AQP9 ARHGEF18 ARID5B ARMH3 ASNS ATP10D ATP5PB
ATP8A1 AUTS2 BACH2 BCL7A BLCAP BLM BLOC1S5 BTK BTN2A1 C11orf21 C1orf56 C2CD5 CASP8AP2 CCDC92 CCNG2 CCR7 CCR9 CCSER2 CD200 CD38 CD48 CD55 CD86 CERK CHI3L2
CHKB CHPT1 CLEC2B CMPK1 COCH COQ8A CPSF7 CR2 CRTC3 CSF2RB CSNK1G3 CTR9 CYAT1 CYB5R4 DBI DDHD2 DDX42 DENND3 DENND5A DGKD DLD DNAJC10 DNMBP DPEP2 DSP
DTX4 DUSP11 EAF2 EAPP EFL1 EIF2AK3 EIF3H ENTPD7 EPB41L2 ERAP2 EVL FAM30A FAM3C FCER2 FCGR3B FCHSD2 FGR FIG4 FLI1 FNBP4 FYN GABBR1 GARRE1 GCA GCH1
GCNT1 GGCT GGNBP2 GIT2 GLO1 GLOD4 GNAI3 GNG7 GPA33 GPR18 GSPT2 GTF2E1 HACD2 HECA HECTD4 HERC1 HERC2 HHEX HIF1A HLA-DMB HLA-DOB HLA-DRA HMGN3 HOPX HPRT1
HSD17B4 IARS2 IFI44L IFNGR1 IGHG4 IGL IGLC7 IGLL3P IGLV1-44 IGLV2-11 IGLV2-23 IL13RA1 IL2RG IL4R IRAK1 IRF8 ITGB2 ITPR1 JAM3 KBTBD2 KLF11 KLRK1 KMO KRABD4 KRCC1
LAIR1 LBH LDOC1 LHFPL2 LMO2 LPGAT1 LRPPRC LTA4H MACF1 MAGED4B MARCKSL1 MCUB MEF2C MEN1 METTL18 MFSD1 MICAL1 MICAL3 MKNK1 MLXIP MPRIP MRPL39 MSH2 MTRF1 MX1
MYD88 MYO15B MYO1F NAP1L1 NRIP1 NT5E NTAN1 NUP107 OAT OFD1 OPN3 OXCT1 OXSR1 P2RX5 P2RY14 PALM2AKAP2 PARM1 PARP12 PCDH9 PCF11 PDCD6IP PDLIM1 PF4 PIEZO1 PIK3C2B
PIKFYVE PKD1P1 PLAC8 PLAG1 PLEKHF2 PLGRKT POLR3E PPBP PRCP PRKRA PRPF38B PSMC6 PSMD10 PTBP2 PTPRK RABGEF1 RASGRP3 RBBP7 RBMS1 RETREG1 RFTN1 RFX5 RHBDF2 RIPOR2 RMC1
RNASE6 RPAP3 RPF1 RPS26 RUBCNL RUFY2 SATB1 SAV1 SCAF8 SCD5 SCN3A SCPEP1 SEC63 SEL1L3 SELL SERPINB6 SERPINI1 SESN1 SETX SGK1 SH3YL1 SIAH2 SLAMF1 SLC15A2 SLC2A5
SLC35E2B SLC35F2 SLC9A6 SMC6 SNX10 SNX2 SOBP SORL1 SP140L SREK1 SSBP2 STAP1 SYBU SYT17 TAF1A TAGLN TCL1A TCTN1 TDRD7 TESK2 TFEC TLR7 TMEM123 TMEM131L TMSB10
TNFRSF17 TPST1 TRAF3IP3 TRAK2 TRIB2 TRIM22 TRIM6-TRIM34 TSPAN13 TTC13 TUBA1A TUBB6 TXNIP UBR7 UPF2 UQCC1 USP15 UTP6 UVRAG VAV3 VCPKMT VRK1 WDR19 WWC3 XIST ZBTB16
ZCCHC10 ZNF318 ZNF37BP ZNF672 ZNHIT6 ZRSR2 ZSCAN18
